Organism: Homo sapiens
Source: Enrichr library L1000 Kinase and GPCR Perturbations
Set type: genes differentially expressed after knockdown, knockout, mutation or overexpression of the named gene
Resource: https://clue.io/

Up-regulated or higher (300):
ACTL7B, ADAM22, ADCY2, ALB, ALG12, AMBP, AP2A2, AP4S1, AP5Z1, APOOL, AQP4, ARHGEF11, ATF7IP2, ATG14, ATP1A2, ATP4B, ATP5PO, ATP6V0A2, AUP1, BCKDHA, BCKDK, BMP10, BRAP, BRCC3, BRINP1,
BRINP2, BSDC1, C11orf71, C1orf50, C1RL, C6orf62, CACNA1E, CACNG3, CADPS, CAMK1G, CAPN10, CBFA2T2, CBX6, CBX8, CCDC57, CCT6B, CD209, CDK5R2, CDK5RAP3, CEP131, CES3, CHAT, CHIA, CHRM3, CIB2,
CIITA, CNOT8, COASY, COPS2, CPLANE2, CRB1, CRHR2, CRY2, CUL2, CUL9, CUX2, CXCL9, CXXC4, CYP27A1, CYP2C18, CYP2D6, CYP39A1, CYP3A43, CYP4F8, DCAF17, DCTN5, DEFB126, DGKE, DGKZ, DLL3,
DNAI2, DSTNP2, DTNA, DUSP2, DYM, EDDM3A, EFHC2, EIF3F, EPB41L5, EPPIN, ERH, ERI3, ESRRG, FABP2, FAM131A, FASTKD4, FBL, FBXO46, FCGR2A, FEM1C, FGF23, FOXD2, FOXK2, FST, FYCO1,
GAPDHS, GCKR, GCM1, GDNF, GP6, GPR88, GRTP1, GSN-AS1, GUCY2D, H2BC14, H3C3, HIF3A, HSF2, HTR5A, HUWE1, ID2B, IL22, IL36R, INSL3, IRS4, IRX5, ITPK1, IZUMO4, KCNE2, KIF25,
KIF5A, KLHL12, KLHL18, LENEP, LOC100287483, LOC100294145, LOC79015, LRRC37A3, LRRC40, LY6G6E, LYST, MAN1B1, MAP2, MAP2K3, MAP3K3, MCPH1, MDM2, MIR600HG, MKRN3, MLL4, MRPL4, MRPS12, MST1L, MTO1, MTRF1,
MUC7, MX2, MYF5, MYH15, MYRF, MYT1, NAALADL1, NCAPH2, NDST1, NDUFAF5, NDUFS8, NDUFV1, NEUROG3, NF2, NFATC1, NFRKB, NINJ1, NLGN4X, NMT2, NOP53, NPC1L1, NPY2R, NSUN5P2, NUP160, NUP214,
OCLM, OLAH, OR2B6, OVOL2, P2RX2, P4HB, PAXBP1, PCNX2, PDLIM5, PDPR, PDZRN4, PEX16, PHAF1, PHC3, PIGB, PIN1P1, PLCB1, POLD1, PPP2R2B, PPP4R3A, PRKCE, PRKX, PROC, PROSER1, PRPF40A,
PSG1, PSG4, PTBP1, PTEN, RAB26, RACK1, RANBP17, RBM26, RBMXL2, REG3A, REPS1, RGS20, RGS7, RIGI, RIN3, RIPOR2, RPL18, RPL23, RPP30, RPRD2, RPS23, RPUSD2, RSL24D1, RYBP, SCRIB,
SECISBP2L, SETDB1, SH3BP4, SHCBP1L, SIX2, SKIC3, SLC12A6, SLC15A3, SLC1A2, SLC38A3, SLC66A2, SLCO1B1, SLCO1C1, SLIT3, SNHG32, SNIP1, SNN, SOX30, SPATA2, SPATA31C2, SPIDR, SPSB3, SPTBN5, SREK1IP1, SSX2IP,
ST7, STAT5A, STAU1, STIMATE, SUZ12P1, SYBU, TAF7L, TAPT1, TARS2, TBR1, TBXT, TF, THAP7, TMCO6, TMEM183A, TMEM212, TMEM222, TMEM8B, TMSB4Y, TMT1A, TMX2, TNFRSF9, TOX, TPD52L2, TRAPPC6A,
TRIM52, TRIM8, TRIT1, TSHZ2, TYK2, UBA52, UGT2B15, ULK4, URB1, WDR74, WSCD2, XPNPEP3, ZBED4, ZBTB20, ZC3H14, ZFAND6, ZFPL1, ZNF205-AS1, ZNF211, ZNF224, ZNF263, ZNF287, ZNF385D, ZNF460, ZNF669

Down-regulated or lower (300):
RAD51D, SEC24A, H3C6, RND2, PLEKHA5, SPATS2, TMEM209, FOXN3-AS2, ITGB5, MPST, VPS33A, GRN, LOC157562, C1QTNF1, ABCG4, BTN2A1, ERO1A, ELP1, MYH14, KCNC3, MATN1, CLOCK, BIN1, GLP1R, KLC2,
TM2D1, KIR2DL2, SH3BGRL3, PAM, COX8A, KCTD9, OR7A5, FAT1, SNTB2, TPP1, ANK1, ABCC10, LRRFIP2, BICDL1, UBE2A, ZNF507, COL8A1, DCHS2, USP32, DPH2, GADD45GIP1, FOXP3, ITGB1BP1, STMN1, LARP4B,
PKP3, CRNN, PHLDB1, PRY, RDH14, TRIM3, IKZF4, MAS1, SEPTIN4, PSMD2, IGHG1, PIK3R5, SLC15A1, NUDC, SEC14L5, LMX1B, FKBP4, PLOD3, IL18R1, BUB1, UCP3, DVL3, TGM3, INPP1, AP2M1,
GPR52, MEA1, PTGIR, DNAJC3, RRP9, LOC100508797, EDEM1, CREBZF, CD28, TMCC2, CD3D, FAAH, GJD2, QPCTL, DDHD2, SCN1B, INHBA, ZNF276, PRCP, HGH1, ACOT9, RWDD3, TMEM43, FCAR, TSR2,
SSB, IQSEC3, PTPN1, WDR13, IHH, MCM10, KRT35, COG2, SLC18A1, UBE3C, CANT1, HLA-DOB, PTGDS, LTBP2, GNE, NDUFA9, GP1BB, PREX2, SLC22A2, BCL2, CETN1, GOLIM4, CBL, OR10H1, MAP7D3,
SCAF11, BTN1A1, RXRB, GYS1, ABRAXAS2, LUZP2, MELTF, YES1, NUS1P3, EYA3, NOS1, LRRC75B, DRC4, MYL11, MAP1LC3B, PDCL, CLDN17, SELENOF, HBQ1, TMEM109, NR2C2, HERC3, TUBA1B, MRC2, POU3F4,
EGOT, PRDM5, CTSD, ELAVL3, DPP4, IER3, PRAMEF10, GJA4, ATP10A, SCN10A, CFL1, EEF2KMT, LXN, EFR3B, CCL7, S100A13, PIK3CB, ADGRE5, KIR2DL5A, EXOG, HAP1, TNFSF18, DCAKD, KIFC1, TNK2,
CLTB, NOX1, KCNA3, SLC16A4, EMP1, HOXA1, VPS9D1, LILRA6, SEMA6D, FILIP1L, TBC1D19, KCNA5, CDC7, KCNIP2, HUNK, GSDMD, CDKN2A-AS1, KCNK7, SSH1, TRPV5, HS3ST3B1, WDR55, MIF, STMN4, OR5I1,
FGF3, NFATC2IP, CHRNG, GLRX, VPS13D, MBOAT2, CREB3, VASH2, MAPK13, TSPY1, HFE, SNTA1, P4HA1, P3H4, TOMM22, RAN, ADGRF5, RPS29, ARHGAP11A, RAB33B, TNS1, LEPROT, PRPH2, RNF128, ARFRP1,
CDK10, RAPGEF1, PXDN, TFCP2, DAO, ZNF37BP, HAND2, CD5, FUT3, FAM66D, TRPM3, TCL6, BAD, SLC17A1, CD40LG, YIF1B, CD2BP2, DYNC1I2, IGF2-AS, PSORS1C2, LIMS2, EPHA3, PFKFB4, OR1A1, GPR45,
C6orf47, H2BC13, PKD1, SQSTM1, ALOXE3, CACNA1B, FGF6, MMP8, NFIX, ALK, EPN1, STARD8, RAB11FIP5, MAP1A, ATXN7L1, ARL5A, VAMP4, MAP2K4, CCND3, ZNF586, ABCF3, C1QL1, EIF2AK2, PGBD5, ZFYVE21,
ZNF536, NECTIN1, COX11, SLC22A6, CEMIP, LEMD3, NRF1, LRCH1, MYBPC3, TMEM184C, GALT, KRT23, GJB3, KIR2DS1, DLG4, STK38, CTSL, NEIL3, OSGEPL1, SAMD4A, PHLPP2, SLC34A1, CPNE6, HSPA8, VWA7

Gene list: GPR39 knockdown 96h HEPG2
